Set: FIS1
Organism: Homo sapiens
Source: Harmonizome dataset CM4AI KOLF21J CRISPRi Gene Perturbation Atlas
Set type: gene perturbation
Association: gene-gene perturbation associations by differential expression of gene A following perturbation of gene B
Measurement: gene expression by RNA-seq
fission 1 (mitochondrial outer membrane) homolog (S. cerevisiae). The balance between fission and fusion regulates the morphology of mitochondria. TTC11 is a component of a mitochondrial complex that promotes mitochondrial fission (James et al., 2003 [PubMed 12783892]).[supplied by OMIM, Mar 2008] (NCBI Entrez Gene Database, 51024)

Increased expression (262):
MYO7B, CXorf65, PAX7, ASB10, UCN3, RSPO3, SHCBP1L, ARSF, REN, PDE3A, ADAMTSL5, OR10A2, IL5RA, SIRPB2, CHADL, SLC6A4, SLC6A5, ZNF503, NPPB, IZUMO3, NDST4, PDYN, FOXA2, TNNI1, BSX,
SLC28A2, SLC10A6, KRTAP5-9, FGF7, KRTAP4-1, GPT, ABRA, MRGPRX3, IRX6, IRX4, ICAM4, NMUR2, OR2B11, GYS2, COPZ2, C1GALT1C1L, PTK6, TMCO5A, IL2RG, VSX1, PTGS1, MYO1G, RNF133, OR4D9, LANCL3,
LY6S, OTOF, GBP6, ZNF726, GPR35, HTRA4, POM121L2, APOBEC3A, TMPRSS3, BDKRB1, SPATA22, DDC, SPATS1, TMEM275, PNMA6F, SMIM32, FAM240C, ANKRD42-DT, REELD1, SRARP, SMIM43, SEPTIN12, MEIOSIN, GASK1B, SELL,
ARL14EPL, MEOX1, DAO, DSG1, NXPE1, DDX43, KLF17, FAM3D, ZNF98, TMPRSS11F, SLC6A19, CD79A, C10orf67, IL5, LTF, RNF144A, LRRC71, GPR132, TAS1R2, OR2D2, TIMD4, PTH, INSRR, BHLHA9, CD6,
CNTF, NPFFR1, SLC6A13, CDH19, TRIM50, P2RY13, CCL19, ISL2, CER1, DCDC2B, SLC52A1, TMEM201, SLC6A17, EDN3, POF1B, ADGRA1, CTAGE4, GCOM1, APBB1IP, IL21R, CAMK2A, ADAM8, MIOX, FGR, POU4F3,
RIPK3, ESPNL, ADCY4, MEPE, CLEC18B, DRC7, GOLGA8N, SLC36A3, ERVV-2, NKX6-2, CCNI2, SLC4A1, CPA1, TG, RBM20, AMN, PLA2G12B, GSTA1, B4GALNT2, SLC38A8, KIF16B, ARHGAP20, TBPL2, ADRA1B, SCN3A,
TMIGD2, PRSS57, CYP2J2, OR3A1, APOL6, TRPM8, ZP2, LIMS3, RIMBP2, A3GALT2, SUN3, IL33, VAX2, MMEL1, PADI6, LIMD1, UTS2B, LY6G5C, ERN2, KDM7A, TAF4B, POFUT4, CYP20A1, EXO5, RMND5A,
ADCY8, ATM, ANKRD31, ADAMTS9, USP25, AFTPH, TOB2, FMNL2, EBAG9, GCFC2, APCDD1, CNIH2, ARHGAP4, MCPH1, METTL3, GOLGA4, BTG4, NTRK2, OARD1, KBTBD3, GMFG, IL10RA, CREB3L1, UNC13C, FOXO6,
PLEKHN1, PTPN7, NOL7, TPRG1L, ARMC1, GRHL2, CBX2, C2CD4D, TRHR, CFAP52, FGF9, C2CD2L, AWAT1, ZBTB44, RASSF9, CEP68, RNF115, SASS6, SCAI, PYGO2, APLP2, ZNF554, FAM81A, THUMPD3, ZNF625,
TPRN, BANK1, REST, KATNBL1, TP53I11, SUPT16H, PAAF1, FAM219A, LRRC58, SGSH, SLMAP, GPR173, RNMT, DMGDH, DUSP7, CCDC144A, ALS2, BACH1, SPINDOC, MYO3A, NDUFAF1, ZNF350, OSBP2, HIPK1, COA8,
PANK1, RANBP3L, ATG3, LY6G5B, GLCE, SNX10, MTFR2, RBBP7, PRMT2, SMIM7, PPIH, PSMF1

Decreased expression (141):
LRRC3 SERF1A SIRT2 PARK7 IL18BP ZNF658 SPATA32 INPP4B IFIT2 NUTM1 RHNO1 H4C6 MMP3 ALG10B TMPRSS12 TGM1 OOSP1 OXER1 ASCL1 NPPC ALDH8A1 RSPH6A PARP3 ACCS TNFSF13
POSTN LRRC10B THPO KCNRG ETV2 CXCL14 CHRNA10 NOTCH2NLB ARHGAP15 P2RX1 IL19 THRSP GCSAM VSTM1 GATA4 MXRA5 PCDHGB4 FNDC9 MYLK2 IDI2 SPINK9 SNF8 TXK TRIM13 CSPG5
MTA1 BAIAP2L2 SLITRK3 MRPS6 SPNS2 CLMB TMPRSS9 CDC50B PIP5K1A ARVCF ZFP1 TWIST2 LINGO3 ZNF775 DAGLA RACK1 RUNDC1 ABL1 GART TFE3 ZNF584 PPP6R1 FPR3 KCNH4 NRG1
VPREB3 PRDM1 PRPH2 PCMTD2 TNFRSF12A CPNE9 TTC14 MCMDC2 ZBTB22 CITED2 CDK20 PCDHB13 AOC2 ZFP3 EEF1AKMT4 NME4 DCBLD2 STAC SEMA4G FKBP1A SPTSSA SYCE1L NQO1 SH2B3 SPSB3
KLHL21 TERT FIS1 GLA CCDC192 PPIC TTC19 LIN9 MOCOS AKT3 TAF8 TAS2R30 LTBP2 CALN1 PDZD7 VEZF1 ENPP3 RPL7A NPW TSR2 ANK3 MGST2 MALL ZCRB1 STRN4
MAPDA KDM6B TRIM52 HS6ST2 RRP15 SAT2 CFAP46 DGAT2 FAM20A MED13L ZNF790 ANKRD35 APMAP SSR3 SPCS1 SMARCAL1
